Organism: Mus musculus
Source: Enrichr library RNAseq Automatic GEO Signatures Mouse
Set type: genes differentially expressed between conditions of a GEO RNA-seq study

Up-regulated or higher (250):
Ppp1r18, Actb, Purb, Cst3, Gbp2, Lars2, Gm10065, CH25-588N10.2, 9530068E07Rik, Cmpk2, Gm15267, Steap4, Cebpd, Creb5, D130043K22Rik, Rpl17, Tgoln1, Tpt1-ps3, C3, H2bc4, H2ax, Vcam1, Lcn2, Ppp2cb, Ccnd2,
H2bc22, Zfp617, Plekhb2, H2bc24, Fgf1, H2bc8, Slc25a25, Rhbdf2, S100a6, Hmga1, Dbi, Ascl1, Zfp871, Prdx2, Eif1ax, Tlr2, Ppia, Stmn1, Slc43a3, Actg1, H2-Q4, Rpl36a, Fosl2, Ctxn1, Trim56,
Nudt4, H3c2, mt-Co1, Susd6, Ptgr2, Dhrs1, Fth1, Nfkbia, Acaa1a, H2bc11, Tspyl1, Lix1, Tubb4b, Akap12, Dclk1, Relb, Armcx3, Tuba1b, Zfp36l1, Hmox1, Prdx6, H2az1, Ripk2, Stat1, Thbs2,
Rap2b, Erdr1x, Trim30a, Ctps1, Csf1, Pnrc1, Mt3, Gm15190, Ctc1, Rras2, Samd9l, Gm15725, Rigi, Skp1, Gm12715, H2-T22, Jcad, Rpl13a, H2aj, Ptma, Csrp1, Irf9, Rnf213, Rnd1, Birc2,
Pycr2, Carhsp1, Jph2, Ube2v1, Nfkb2, Olig1, Cdkn2b, Gbp7, Park7, H3f3b, Cyb5b, Gm29216, Cstf2t, Irf1, Ets1, Smad3, H4c6, Pde4b, Plxnd1, Kcnn3, Gm28661, Gbp3, Fabp7, Ubc, Cxcl10,
Rnf187, Ubb, H3c10, Pakap, Gbp9, Stx11, Mx2, Phlda3, Ift70b, Tuba1c, Nfkbiz, H2-Q6, Tmem38b, Tnfaip3, Gm28438, Gna13, Cwc15, A2m, Zfp273, Tubb3, Ccni, Plagl1, Zfp729b, Tapbp, Smim14,
Iigp1, Gbp5, Rpl39, Cdkn1a, Arl4c, Efhd2, Atpaf1, Fkbp1a, Gm10123, Dlat, Gfap, H3c13, Ube2e1, Irf2bpl, Rps25, H2-K1, Dap, mt-Nd2, Gm2316, Rpl13, Vegfb, H1f2, Ifit3, Hadh, Pgam1-ps2,
Pcsk1n, Hsbp1, Ahnak, Zfp433, Ciao2a, Ifit3b, Gdap2, Chchd2, Arhgdia, Nolc1, Rtl8a, Nes, Trim34a, Nfkbie, H2bc14, H2ac10, Zfp72, Gm20683, Mtpn, Gm28557, Cltb, Icam1, Rpl14, Scp2-ps2, Tpd52l2,
Mt1, mt-Nd6, Stat2, mt-Nd1, mt-Nd5, Metrn, Hnrnpa0, Sdc4, Parp14, Tmsb4x, Qdpr, Gstm1, Gm10193, Klf6, Rgs16, Junb, Micall2, Gm12844, Trim30d, Gbp6, Gm38317, Tubb2b, Clic4, Nfic, Etv5,
mt-Cytb, Hnrnpa3, Foxc1, Ptms, Dtx3l, Ifit1, Niban2, Zfp637, Atp5mc2, Ptx3, mt-Nd4, Gm6548, Ddx60, Gm5558, H2-K2, Sh3gl1, H2-D1, Zfp874a, H1f0, Rsad2, Traf3, Cebpb, Hspb8, Samhd1, Apobec1

Down-regulated or lower (250):
Itpr1, Krt16, Gm7381, Celf3, Grin2a, Mlip, Gm6710, Gm8806, Cachd1, Stt3b, Sfxn3, Hes7, Pcdh18, Myh6, RP24-370L8.9, Tbx18, Gsg1, Bpifc, Gm7416, Gm12183, Hoxb4, Gm14398, Prg4, Ikzf4, Gm9226,
Gm10233, Hacd1, Gm6733, Gm5641, Ivl, Sytl5, Gm6397, Col8a1, Gm7420, Gipr, Chrna4, Rpl30-ps10, Gm5499, Fzd3, Rhox8, Cdk2ap1rt, Des, Ntm, Fcgr2b, RP23-221P20.2, Tnfrsf11a, Neo1, Gm7434, Nedd4l, Gm45015,
Gm4962, Bmp10, Fat3, Runx2, Tpcn1, RP24-502D8.3, Gm5940, Syt11, Thbs1, Aqp7, Cnga1, Gm3755, Sp110, Gm2606, Gm13578, Egr2, Gm14659, P4ha1, Grm3, Gjc1, Slc20a1, Cxcr4, Gm12543, Gm28539, Fga,
Impdh2-ps, Onecut3, Shox2, Or2at4, Gm14226, Tie1, Gm6092, Ulk3, Ppm1j, Zfp207, Slc9b2, Gm15807, Dock5, Uba52rt, Gm9755, RP23-296K6.1, Dscc1, Adgrv1, Pde6h, Gm9816, TMEM28, Cracd, Saa4, Ptprk, Gm38356,
Nrxn3, Crb1-ps, Grin2b, Actl6b, Ntrk3, Gm16580, Gm29288, Gm13464, Pou1f1, Slit2, Sema6a, Xkrx, Tfap2d, Gm12989, Pcdha3, Gm16216, Mmp16, Krtap5-20, Sema6d, Pou2f2, Lgi1, Emsy, Cacng2, Hoxa4, Krt15,
Lrp2, Gm9027, Krt82, Hoxc4, Sptb, Tm9sf4, Gm15191, Pde6a, Zmym3, Mybl2, Yod1, Lrp6, Frmpd4, Glns-ps1, Gm6244, Tnxa, Sh3rf3, Ptprd, Cdk15, Hoxc9, Tfap2b, Dkk2, Amer1, Pdgfrb, Insrr,
Fgf9, Lrrc8a, Gm11550, Siglecl2, Tcf7l2, Chchd2l2, Pik3c2b, Fbln5, Rps15a-ps6, Atp2b2, Malt1, Pde8b, Gm11841, Rpl27rt, 4930444P10Rik, Pou4f2, Cacna2d4, Gab3, Wdr20rt, A430033K04Rik, Tex19.1, Atp2b4, Gm5643, Pax3, Gm7867,
Krtap5-21, Gpc6, Zfp462, Galnt6, Ccnt2, Gm10036, Gm7901, Dlx6, Sgms1, Myh8, Asphd1, Gm12960, Smt3h2-ps4, Slc16a7, Gabrr2, Cds2, Rpl17-ps5, Tenm2, Ftl1-ps1, Dcbld1, Stra8, Grm1, Kdr, Gm21399, Tanc2,
Pcdha2, Igsf11, Mfsd2a, Gm10563, Gm11847, Rbm12, Pou6f2, Atg4a-ps, Trabd2b, Ndufb2, Gm10132, Acta1, Epha5, Mest, 7530416G11Rik, Dsp, Gm8502, Or1d2, Ptch1, Cacna1d, Adamts17, Slc7a13, Dcbld2, Xrcc3, Stt3a,
Shank1, Loxhd1, Tnrc6b, Dnah17, Uty, AC168977.1, Gm20589, Kansl2-ps, Vstm4, Gm10167, Nrp2, Ackr3, Gm15185, Gm10268, Myh7, Gstp2, Lama2, Gm6430, Cacng4, Ffar1, Grid2ip, RP23-154H18.2, Abcb1a, Gm13493, Pkp4

Set: Ephb1 Stat3 Als Mm GSE102903 2
Study: GSE102903
